# thioguanosine

Organism: Homo sapiens
Source: DSigDB
Evidence: expression signature from Connectivity Map microarrays

Down in HL60 cells (1):
TBCE

Up in HL60 cells (8):
HGF, IL24, PPP3R1, PRMT2IP, STK17B, SYNCRIP, UBE3B, ZNF557

Down in MCF7 cells (150):
TNPO1, METTL4, UPF2, CALM1, TBX2, NDC80, STAG1, INSIG1, SLK, SAXO6, PPP1R10, C2CD2, TACC1, DPY19L1, EIF5, EXOSC9, TUBGCP3, CALM3, HSPH1, BAZ1A, SPDL1, WAPL, PLEKHA5, ANGEL2, BRINP3,
WWTR1, CENPI, KIF11, UBXN7, CCNA2, POP1, DLG1, AGFG1, ATP11B, EHBP1, NUP98, KIF2C, MKI67, BRIP1, S100PBP, CSTF3, WDR44, MARCHF6, MED13, PHIP, RET, CENPE, KLHL20, KPNA4, EFNA4,
PANK3, TRIM33, PEX11A, HMMR, LRCH3, MAP4K3, SEC23IP, TMPO, SATB2, PAFAH1B1, PKN2, TLE3, DICER1, IPO7, TRMU, TASOR, LARP4, ZCCHC2, DNMT3B, CHUK, HSPA1B, PIK3R4, SLC5A3, BMP4, SYNCRIP,
IDI1, SART3, GLUL, HEXIM1, HSPA1A, NCAPH, ATP13A3, BPTF, DIP2C, ATAD2, CKAP2, ARMC8, RBM25, PCF11, TUT7, CASD1, GIGYF2, TUBD1, AURKA, SRGAP2D, BRCA2, TOPBP1, FXR1, BUB1B, NEDD4,
MYBL1, SMC3, POLD3, CAMSAP2, RBBP6, SLF2, OSBPL11, PSME4, ROCK2, KRIT1, ATAD2B, BUB1, SPAST, EPS15, ACAP2, WASHC4, PLK1, KIF14, DNA2, TBC1D31, NOC3L, CDC7, MPHOSPH8, LBR, RAD54B,
PDS5B, B3GNT2, PRP4K, KIF15, C10orf88, BLM, MSH2, MSH6, DLGAP5, XPO1, DNAJA1, TOP2A, SLC25A12, CXCL12, ASPM, CUL3, BRCA1, RFWD3, DENND4C, TTK, SEC24A, FGFR3, CALM2, RCOR1, SRGAP2

Up in MCF7 cells (95):
- AMOTL2 (angiomotin like 2)
- ASB7 (ankyrin repeat and SOCS box containing 7)
- ASNS (asparagine synthetase (glutamine-hydrolyzing))
- ATF3 (activating transcription factor 3)
- ATF4 (activating transcription factor 4)
- BLZF1 (basic leucine zipper nuclear factor 1)
- BTG2 (BTG anti-proliferation factor 2)
- CCNG2 (cyclin G2)
- CCNL1 (cyclin L1)
- CDKN1A (cyclin dependent kinase inhibitor 1A)
- CEBPB (CCAAT enhancer binding protein beta)
- CEBPG (CCAAT enhancer binding protein gamma)
- CHAC1 (ChaC glutathione specific gamma-glutamylcyclotransferase 1)
- COBLL1 (cordon-bleu WH2 repeat protein like 1)
- CTTN (cortactin)
- DCUN1D2 (defective in cullin neddylation 1 domain containing 2)
- DDIT3 (DNA damage inducible transcript 3)
- DDIT4 (DNA damage inducible transcript 4)
- DICER1 (dicer 1, ribonuclease III)
- DLG1 (discs large MAGUK scaffold protein 1)
- DNAJB9 (DnaJ heat shock protein family (Hsp40) member B9)
- EED (embryonic ectoderm development)
- EGR1 (early growth response 1)
- FICD (FIC domain protein adenylyltransferase)
- GADD45A (growth arrest and DNA damage inducible alpha)
- GDF15 (growth differentiation factor 15)
- GPR87 (G protein-coupled receptor 87)
- H2AC7 (H2A clustered histone 7)
- H2BC21 (H2B clustered histone 21)
- H3C1 (H3 clustered histone 1)
- H3C10 (H3 clustered histone 10)
- H3C11 (H3 clustered histone 11)
- H3C12 (H3 clustered histone 12)
- H3C2 (H3 clustered histone 2)
- H3C3 (H3 clustered histone 3)
- H3C4 (H3 clustered histone 4)
- H3C6 (H3 clustered histone 6)
- H3C7 (H3 clustered histone 7)
- H3C8 (H3 clustered histone 8)
- H4C1 (H4 clustered histone 1)
- H4C11 (H4 clustered histone 11)
- H4C12 (H4 clustered histone 12)
- H4C13 (H4 clustered histone 13)
- H4C14 (H4 clustered histone 14)
- H4C15 (H4 clustered histone 15)
- H4C16 (H4 histone 16)
- H4C2 (H4 clustered histone 2)
- H4C3 (H4 clustered histone 3)
- H4C4 (H4 clustered histone 4)
- H4C5 (H4 clustered histone 5)
- H4C6 (H4 clustered histone 6)
- H4C8 (H4 clustered histone 8)
- H4C9 (H4 clustered histone 9)
- HERPUD1 (homocysteine inducible ER protein with ubiquitin like domain 1)
- HSPA13 (heat shock protein family A (Hsp70) member 13)
- HSPA5 (heat shock protein family A (Hsp70) member 5)
- IKZF5 (IKAROS family zinc finger 5)
- KLHL20 (kelch like family member 20)
- LINS1 (lines homolog 1)
- MAFF (MAF bZIP transcription factor F)
- MANF (mesencephalic astrocyte derived neurotrophic factor)
- MARS1 (methionyl-tRNA synthetase 1)
- MDM2 (MDM2 proto-oncogene)
- MED6 (mediator complex subunit 6)
- MIR22 (microRNA 22)
- MIR22HG (MIR22 host gene)
- MKRN1 (makorin ring finger protein 1)
- MNT (MAX network transcriptional repressor)
- MSTO1 (misato mitochondrial distribution and morphology regulator 1)
- MSTO2P (misato family member 2, pseudogene)
- N4BP2L2 (NEDD4 binding protein 2 like 2)
- NACA (nascent polypeptide associated complex subunit alpha)
- NFIL3 (nuclear factor, interleukin 3 regulated)
- ORC5 (origin recognition complex subunit 5)
- PCIF1 (phosphorylated CTD interacting factor 1)
- PCK2 (phosphoenolpyruvate carboxykinase 2, mitochondrial)
- PMAIP1 (phorbol-12-myristate-13-acetate-induced protein 1)
- PPP3R1 (protein phosphatase 3 regulatory subunit B, alpha)
- RBM15 (RNA binding motif protein 15)
- RBM48 (RNA binding motif protein 48)
- RPL31 (ribosomal protein L31)
- SDF2L1 (stromal cell derived factor 2 like 1)
- SEC24D (SEC24 homolog D, COPII component)
- SLC1A4 (solute carrier family 1 member 4)
- SLC7A11 (solute carrier family 7 member 11)
- SUN1 (Sad1 and UNC84 domain containing 1)
- TES (testin LIM domain protein)
- TMEM39A (transmembrane protein 39A)
- TNFRSF10B (TNF receptor superfamily member 10b)
- TRIB3 (tribbles pseudokinase 3)
- TXNIP (thioredoxin interacting protein)
- VEGFA (vascular endothelial growth factor A)
- ZNF3 (zinc finger protein 3)
- ZNF557 (zinc finger protein 557)
- ZNF79 (zinc finger protein 79)

Down in PC3 cells (150):
- ACAP2 (ArfGAP with coiled-coil, ankyrin repeat and PH domains 2)
- ACTR5 (actin related protein 5)
- ADAM19 (ADAM metallopeptidase domain 19)
- ADRB2 (adrenoceptor beta 2)
- AKAP1 (A-kinase anchoring protein 1)
- ALMS1 (ALMS1 centrosome and basal body associated protein)
- APAF1 (apoptotic peptidase activating factor 1)
- APPBP2 (amyloid beta precursor protein binding protein 2)
- ARIH1 (ariadne RBR E3 ubiquitin protein ligase 1)
- ATP6V0A2 (ATPase H+ transporting V0 subunit a2)
- BAZ1A (bromodomain adjacent to zinc finger domain 1A)
- BMPR1A (bone morphogenetic protein receptor type 1A)
- BPTF (bromodomain PHD finger transcription factor)
- BUB1B (BUB1 mitotic checkpoint serine/threonine kinase B)
- C10orf88 (chromosome 10 open reading frame 88)
- CARD10 (caspase recruitment domain family member 10)
- CASD1 (CAS1 domain sialic acid O acetyltransferase 1)
- CCDC22 (CCC complex scaffolding subunit CCDC22)
- CCNA2 (cyclin A2)
- CDC23 (cell division cycle 23)
- CDC7 (cell division cycle 7)
- CEP104 (centrosomal protein 104)
- CEP57 (centrosomal protein 57)
- CEP76 (centrosomal protein 76)
- CHRNA5 (cholinergic receptor nicotinic alpha 5 subunit)
- CHUK (component of inhibitor of nuclear factor kappa B kinase complex)
- CHURC1-FNTB (CHURC1-FNTB readthrough)
- CLDN4 (claudin 4)
- CRLF3 (cytokine receptor like factor 3)
- CUL1 (cullin 1)
- CUL3 (cullin 3)
- DAB2 (DAB adaptor protein 2)
- DDX52 (DExD-box helicase 52)
- DNAJC17 (DnaJ heat shock protein family (Hsp40) member C17)
- DOCK4 (dedicator of cytokinesis 4)
- E2F5 (E2F transcription factor 5)
- EHBP1 (EH domain binding protein 1)
- EOGT (EGF domain specific O-linked N-acetylglucosamine transferase)
- EPS15 (epidermal growth factor receptor pathway substrate 15)
- EXOC5 (exocyst complex component 5)
- FANCL (FA complementation group L)
- FNTB (farnesyltransferase, CAAX box, subunit beta)
- GEMIN2 (gem nuclear organelle associated protein 2)
- GIGYF2 (GRB10 interacting GYF protein 2)
- GPSM2 (G protein signaling modulator 2)
- GTF2H1 (general transcription factor IIH subunit 1)
- HMGCR (3-hydroxy-3-methylglutaryl-CoA reductase)
- ID1 (inhibitor of DNA binding 1)
- IPO7 (importin 7)
- KIF11 (kinesin family member 11)
- KIF15 (kinesin family member 15)
- KIF16B (kinesin family member 16B)
- KIF2C (kinesin family member 2C)
- KIF5B (kinesin family member 5B)
- KIN (Kin17 DNA and RNA binding protein)
- KIZ (kizuna centrosomal protein)
- KLHL20 (kelch like family member 20)
- LEMD3 (LEM domain containing 3)
- LRRC1 (leucine rich repeat containing 1)
- MAP4K5 (mitogen-activated protein kinase kinase kinase kinase 5)
- MAPK14 (mitogen-activated protein kinase 14)
- MCM3AP-AS1 (MCM3AP antisense RNA 1)
- METTL13 (methyltransferase 13, eEF1A N-terminus and K55)
- MIR1257 (microRNA 1257)
- MPHOSPH8 (M-phase phosphoprotein 8)
- MRPS12 (mitochondrial ribosomal protein S12)
- MRS2 (magnesium transporter MRS2)
- MRTFB (myocardin related transcription factor B)
- MSH6 (mutS homolog 6)
- MTAP (methylthioadenosine phosphorylase)
- MYBL1 (MYB proto-oncogene like 1)
- NCAPH (non-SMC condensin I complex subunit H)
- NDC80 (NDC80 kinetochore complex component)
- NECTIN3 (nectin cell adhesion molecule 3)
- NEIL3 (nei like DNA glycosylase 3)
- NEK2 (NIMA related kinase 2)
- NOC3L (NOC3 like DNA replication regulator)
- NUFIP1 (nuclear FMR1 interacting protein 1)
- NUP160 (nucleoporin 160)
- NUP98 (nucleoporin 98 and 96 precursor)
- OSBPL11 (oxysterol binding protein like 11)
- PAFAH1B1 (platelet activating factor acetylhydrolase 1b regulatory subunit 1)
- PAPOLG (poly(A) polymerase gamma)
- PDS5B (PDS5 cohesin associated factor B)
- PEX3 (peroxisomal biogenesis factor 3)
- PICALM (phosphatidylinositol binding clathrin assembly protein)
- PIK3R4 (phosphoinositide-3-kinase regulatory subunit 4)
- PKN2 (protein kinase N2)
- PLEC (plectin)
- PLEKHA5 (pleckstrin homology domain containing A5)
- POLD3 (DNA polymerase delta 3, accessory subunit)
- PRP4K (pre-mRNA processing factor kinase PRP4K)
- PRPF4 (pre-mRNA splicing tri-snRNP complex factor PRPF4)
- PSD3 (pleckstrin and Sec7 domain containing 3)
- PSEN1 (presenilin 1)
- PSME4 (proteasome activator subunit 4)
- PUM3 (pumilio RNA binding family member 3)
- RAD54B (RAD54 homolog B)
- RCOR1 (REST corepressor 1)
- RFC3 (replication factor C subunit 3)
- RMND1 (required for meiotic nuclear division 1 homolog)
- ROCK2 (Rho associated coiled-coil containing protein kinase 2)
- RPAP3 (RNA polymerase II associated protein 3)
- RPS6KA5 (ribosomal protein S6 kinase A5)
- RRP1 (ribosomal RNA processing 1)
- SAP30 (Sin3A associated protein 30)
- SART3 (spliceosome associated factor 3, U4/U6 recycling protein)
- SCAMP1 (secretory carrier membrane protein 1)
- SEC23IP (SEC23 interacting protein)
- SETX (senataxin)
- SIPA1L1 (signal induced proliferation associated 1 like 1)
- SLC35D1 (solute carrier family 35 member D1)
- SLF2 (SMC5/6 complex localization factor 2)
- SMC3 (structural maintenance of chromosomes 3)
- SNX4 (sorting nexin 4)
- SOS2 (SOS Ras/Rho guanine nucleotide exchange factor 2)
- SPART (spartin)
- SQLE (squalene epoxidase)
- SSX2IP (SSX family member 2 interacting protein)
- STK38L (serine/threonine kinase 38 like)
- STXBP3 (syntaxin binding protein 3)
- SYNCRIP (synaptotagmin binding cytoplasmic RNA interacting protein)
- SYNRG (synergin gamma)
- TAF4 (TATA-box binding protein associated factor 4)
- TAF5 (TATA-box binding protein associated factor 5)
- TBC1D31 (TBC1 domain family member 31)
- TCF4 (transcription factor 4)
- TEFM (transcription elongation factor, mitochondrial)
- TEX10 (testis expressed 10)
- TMF1 (TATA element modulatory factor 1)
- TNIK (TRAF2 and NCK interacting kinase)
- TNKS (tankyrase)
- TNPO1 (transportin 1)
- TRAPPC12 (trafficking protein particle complex subunit 12)
- TRIM33 (tripartite motif containing 33)
- TTC27 (tetratricopeptide repeat domain 27)
- TTLL4 (tubulin tyrosine ligase like 4)
- TUBGCP3 (tubulin gamma complex component 3)
- TUT4 (terminal uridylyl transferase 4)
- TUT7 (terminal uridylyl transferase 7)
- U2SURP (U2 snRNP associated SURP domain containing)
- UBR2 (ubiquitin protein ligase E3 component n-recognin 2)
- UFL1 (UFM1 specific ligase 1)
- UTP18 (UTP18 small subunit processome component)
- UTP20 (UTP20 small subunit processome component)
- WAPL (WAPL cohesin release factor)
- WBP4 (WW domain binding protein 4)
- ZC3H14 (zinc finger CCCH-type containing 14)
- ZCCHC2 (zinc finger CCHC-type containing 2)
- ZFC3H1 (zinc finger C3H1-type containing)

Up in PC3 cells (48):
- ABCF2 (ATP binding cassette subfamily F member 2)
- ABO (ABO, alpha 1-3-N-acetylgalactosaminyltransferase and alpha 1-3-galactosyltransferase)
- AOC3 (amine oxidase copper containing 3)
- APOLD1 (apolipoprotein L domain containing 1)
- ASB7 (ankyrin repeat and SOCS box containing 7)
- ATF3 (activating transcription factor 3)
- CHAC1 (ChaC glutathione specific gamma-glutamylcyclotransferase 1)
- CTTN (cortactin)
- DLG1 (discs large MAGUK scaffold protein 1)
- DMP1 (dentin matrix acidic phosphoprotein 1)
- EEF1D (eukaryotic translation elongation factor 1 delta)
- ELK4 (ETS transcription factor ELK4)
- GADD45B (growth arrest and DNA damage inducible beta)
- HNRNPD (heterogeneous nuclear ribonucleoprotein D)
- KCND3 (potassium voltage-gated channel subfamily D member 3)
- KLHL20 (kelch like family member 20)
- LINS1 (lines homolog 1)
- LOC100506282
- MED6 (mediator complex subunit 6)
- MKRN1 (makorin ring finger protein 1)
- MTCL2 (microtubule crosslinking factor 2)
- NACA (nascent polypeptide associated complex subunit alpha)
- NRG1 (neuregulin 1)
- OSER1 (oxidative stress responsive serine rich 1)
- PCIF1 (phosphorylated CTD interacting factor 1)
- PLAGL2 (PLAG1 like zinc finger 2)
- PPP3R1 (protein phosphatase 3 regulatory subunit B, alpha)
- PRMT2IP (PRMT2 interacting protein)
- PTGER3 (prostaglandin E receptor 3)
- PTHLH (parathyroid hormone like hormone)
- RBM14 (RNA binding motif protein 14)
- RBM15 (RNA binding motif protein 15)
- RBM48 (RNA binding motif protein 48)
- RLF (RLF zinc finger)
- SFT2D3 (SFT2 domain containing 3)
- SIX3 (SIX homeobox 3)
- SUN1 (Sad1 and UNC84 domain containing 1)
- UBE3B (ubiquitin protein ligase E3B)
- UBOX5 (U-box domain containing 5)
- WDR33 (WD repeat domain 33)
- ZFX (zinc finger protein X-linked)
- ZNF14 (zinc finger protein 14)
- ZNF211 (zinc finger protein 211)
- ZNF35 (zinc finger protein 35)
- ZNF426 (zinc finger protein 426)
- ZNF473 (zinc finger protein 473)
- ZNF557 (zinc finger protein 557)
- ZNF8 (zinc finger protein 8)
